Organism: Homo sapiens
Source: Harmonizome dataset Carcinogenome Chemical Perturbation Carcinogenicity Signatures
Set type: small molecule perturbation
Association: gene-small molecule perturbation associations by differential expression of gene following small molecule perturbation
Measurement: gene expression by L1000 assay

Increased expression (22):
STIMATE, LCN2, SMARCD2, RRS1, CYCS, GPER1, MAP7, HERC6, NUDT9, IKZF1, TPD52L2, PRKCH, KCNK1, HOXA10, CNPY3, GPATCH8, SOCS2, DYRK3, TXNRD1, SKIC8, BIRC2, TLR4

Decreased expression (20):
- GOLT1B (golgi transport 1B)
- NGRN (neugrin, neurite outgrowth associated)
- HERPUD1 (homocysteine inducible ER protein with ubiquitin like domain 1)
- IARS2 (isoleucyl-tRNA synthetase 2, mitochondrial)
- RAI14 (retinoic acid induced 14)
- LDHD (lactate dehydrogenase D)
- PEG10 (paternally expressed 10)
- RFC2 (replication factor C subunit 2)
- EGF (epidermal growth factor)
- CCNB1 (cyclin B1)
- PLEKHJ1 (pleckstrin homology domain containing J1)
- EIF5 (eukaryotic translation initiation factor 5)
- HMGCS1 (3-hydroxy-3-methylglutaryl-CoA synthase 1)
- FBXL12 (F-box and leucine rich repeat protein 12)
- OXA1L (OXA1L mitochondrial inner membrane insertase)
- RBM15B (RNA binding motif protein 15B)
- CHMP4B (charged multivesicular body protein 4B)
- NR2F6 (nuclear receptor subfamily 2 group F member 6)
- HOXC11 (homeobox C11)
- USP6NL (USP6 N-terminal like)

Gene set: CRCGN009_HEPG2_24H:O07
monochloroacetic acid 38.8 um perturbation at 24 h in HEPG2 (Carcinogenome)
